Organism: Homo sapiens
Source: Enrichr library RummaGEO DrugPerturbations 2025
Set type: genes differentially expressed after treatment with a drug or compound
Resource: https://rummageo.com/

Up-regulated or higher (1695):
AACS, AAK1, ABHD12, ABHD13, ABHD17C, ABLIM1, ABR, ABRACL, ABTB2, ABTB3, ACAA2, ACACB, ACAD9, ACAP1, ACD, ACLY, ACOT11, ACOX2, ACSF2, ACSL1, ACSL4, ACSL5, ACSS1, ACSS2, ACTG1,
ACTMAP, ACTN1, ACTR1A, ACTR2, ACTR3, ACY3, ADA, ADA2, ADAM10, ADAM15, ADAM22, ADAM9, ADAR, ADARB1, ADCY1, ADCY8, ADGRA3, ADGRB1, ADGRE2, ADGRE5, ADIPOR2, ADPGK, AFF2, AFTPH, AGA,
AGO4, AGTPBP1, AHCYL2, AHNAK, AIF1, AKAP13, AKAP17A, AKNA, AKT3, ALAS1, ALOX5AP, AMACR, ANG, ANKH, ANKLE1, ANKRD10, ANKRD13D, ANKRD27, ANKRD28, ANKRD35, ANKRD44, ANLN, ANO8, ANPEP, ANXA4,
ANXA6, AOAH, AP1M1, AP1S2, AP3D1, AP5B1, AP5Z1, APAF1, APBA2, APH1B, APLP2, APMAP, APOBEC3B, APOBR, APOL6, APP, APPL1, ARAP1, ARAP3, ARF6, ARHGAP1, ARHGAP15, ARHGAP17, ARHGAP25, ARHGAP26,
ARHGAP27, ARHGAP30, ARHGAP31, ARHGAP4, ARHGAP45, ARHGAP9, ARHGDIB, ARHGEF1, ARHGEF10, ARHGEF10L, ARHGEF18, ARHGEF2, ARHGEF3, ARHGEF40, ARHGEF6, ARHGEF7, ARID5A, ARIH1, ARL6IP5, ARL8B, ARMH1, ARMH3, ARPC1B, ARPC2, ARPP19,
ARRB1, ARRB2, ASAH1, ASB2, ASH1L, ASPNAT, ASS1, ASXL1, ATF6B, ATG13, ATG7, ATP11A, ATP13A2, ATP2A3, ATP2B3, ATP2B4, ATP6AP1, ATP6AP2, ATP6V1B1, ATP6V1D, ATP8B3, ATP9A, ATRN, ATXN1, AVL9,
AZU1, B2M, B3GNT2, B3GNT5, B3GNT8, B4GALNT3, B4GALT1, B4GALT5, BAHCC1, BASP1, BATF, BBS2, BBX, BCL11A, BCL11B, BCL2, BCL2A1, BDH1, BHLHE40, BICDL1, BIN1, BIN2, BMF, BMP1, BMPR2,
BNIP2, BNIP3L, BRI3BP, BTBD2, BTBD6, BTBD7, C11orf21, C19orf38, C1orf162, C1orf21, C1QTNF4, C1RL, C2CD5, C3, C5, CA5B, CAB39L, CABLES1, CACHD1, CACNA2D4, CACNB3, CALR, CAMK1D, CAP1, CARD16,
CARD8, CARS2, CASP1, CASZ1, CBFA2T2, CBFB, CBX4, CCDC136, CCDC66, CCDC88B, CCDC88C, CCDC92, CCDC93, CCDC97, CCL23, CCM2L, CCN3, CCNA1, CCNE2, CCNG2, CCP110, CCPG1, CCSAP, CCZ1B, CD163L1,
CD164, CD244, CD276, CD300LB, CD300LF, CD33, CD36, CD37, CD38, CD4, CD44, CD47, CD68, CD69, CD82, CD83, CD99, CD99L2, CDA, CDADC1, CDC25B, CDC42EP3, CDC50A, CDCA7L, CDK14,
CDK18, CDK19, CDKN1B, CDKN2A, CDKN2B, CEACAM21, CEACAM4, CEBPG, CELF2, CELSR3, CEP55, CERCAM, CERS6, CERT1, CFAP410, CFAP73, CFAP92, CFP, CGAS, CGGBP1, CHAMP1, CHD3, CHKA, CHKB, CHMP2B,
CHMP7, CHSY1, CIDEB, CKAP2, CLCN5, CLCN6, CLCN7, CLEC11A, CLEC12B, CLEC1B, CLEC2A, CLEC5A, CLIC4, CLIP2, CLK3, CLMN, CLN6, CLSTN1, CLTCL1, CLU, CMTM6, CMTM7, CNIH3, CNNM2, CNPY3,
CNRIP1, CNTNAP4, CNTRL, CNTROB, COL22A1, COL27A1, COL4A2, COL7A1, COL9A2, COMMD3-BMI1, COMMD6, COMMD7, COPA, COPG1, COQ8A, CORO2B, COTL1, COX8C, CPAP, CPNE1, CPNE2, CPNE8, CPQ, CPT1A, CPT1B,
CPVL, CPXM1, CR1, CRACDL, CREB1, CREB3L2, CRELD2, CRTAP, CRTC1, CRYBG1, CRYBG3, CRYL1, CRYZL2P-SEC16B, CSF2RA, CSF2RB, CSF3R, CSGALNACT2, CSK, CSNK1E, CSRP1, CST3, CSTA, CTBS, CTNNB1, CTSA,
CTSS, CUEDC1, CUL4A, CX3CR1, CXCL10, CXCR3, CXCR4, CXorf38, CYBRD1, CYLD, CYP2R1, CYP46A1, CYP4V2, CYP51A1, CYSLTR1, CYTH2, CYTH4, DAB2, DAG1, DAGLB, DALRD3, DAPK1, DBI, DBNL, DCHS1,
DCUN1D2, DDB2, DDX60L, DEF6, DENND10, DENND11, DENND1A, DENND2D, DENND3, DENND4C, DENND5A, DENND6A, DERA, DGKD, DGKI, DGKZ, DHCR24, DHCR7, DIAPH2, DIS3L, DISC1, DLG5, DLL1, DLX1, DMAP1,
DMXL2, DNAAF9, DNAH1, DNAJC10, DNAJC3, DNASE2, DNMBP, DNMT1, DNMT3A, DOCK2, DOCK3, DOCK5, DOCK8, DOK2, DOK3, DOP1B, DPP8, DPY19L1, DPYD, DRAM1, DSCAM, DTX3L, DUSP3, DUSP4, DUSP5,
DUSP7, DYNC1I2, DYNLT3, DYSF, E2F8, EBF3, EBPL, ECE1, ECH1, ECM1, EDEM1, EDEM2, EFHD2, EFR3A, EGFL7, EHMT2, EIF2AK3, EIF4E3, EIF4G3, ELMO1, ELMO2, ELOF1, EMB, EMILIN2, ENC1,
ENTPD1, EOGT, EPAS1, EPB41L3, EPG5, EPHX1, ERCC1, ERCC5, ERG, ERG28, ERLEC1, ERLIN1, ERLN, ERN1, ERO1A, ESYT2, ESYT3, ETHE1, ETS2, ETV5, ETV6, EVI2B, EVL, EXTL3, FA2H,
FABP5, FADS2, FAM107B, FAM111A, FAM124A, FAM131B, FAM135B, FAM168A, FAM180B, FAM217B, FAR2, FASN, FBXL3, FBXO10, FBXO25, FBXO41, FBXW4, FCAR, FCHO1, FCN1, FDFT1, FDPS, FES, FEZ2, FGD3,
FGGY, FGR, FHIP2A, FLCN, FLII, FLNA, FLT3, FMNL1, FMNL3, FNBP1, FNDC3A, FNDC3B, FOCAD, FOSL2, FOXC1, FOXF1, FOXN3, FPR2, FRMD3, FTO, FUCA1, FUT4, FUT7, FXYD5, FXYD6-FXYD2,
FYRD1, GAA, GABARAP, GADD45B, GAK, GALNS, GALNT1, GALNT6, GALNT9, GAS7, GBA1, GBE1, GCLC, GCNT1, GFI1, GFOD1, GGA2, GGT1, GGT5, GJB2, GK, GLB1, GLG1, GLIPR1, GLMN,
GLO1, GLRX, GLS2, GLUL, GLYAT, GM2A, GMFG, GMIP, GMPPB, GNA12, GNAI2, GNAS, GNB5, GNG2, GNG7, GNPDA1, GNS, GOLGA7B, GOLGA8N, GOLGA8O, GOLGA8T, GOLGB1, GOLM1, GPCPD1, GPD2,
GPNMB, GPR108, GPR132, GPR157, GPR180, GPR183, GPR34, GPR35, GPR84, GPRIN3, GPSM3, GPT2, GRAMD4, GREB1, GRID1, GRIK3, GRINA, GRK2, GRK5, GRN, GSAP, GSDMD, GSK3B, GSN, GTF3C3,
GUCY2D, GUSB, GYS1, GZF1, H1-0, H6PD, HAAO, HABP4, HCK, HCLS1, HECA, HEG1, HENMT1, HERC5, HERPUD1, HEXA, HEXB, HGSNAT, HHAT, HIF1A, HIF1AN, HIP1, HIPK3, HIVEP2, HLA-A,
HLA-C, HLA-DRB1, HLA-E, HLX, HMG20A, HMGCR, HMGCS1, HNRNPUL1, HOMER2, HOMER3, HOOK3, HOXA10, HOXA13, HOXA2, HOXA5, HOXA9, HOXC10, HOXC4, HOXC5, HPS1, HPS4, HS1BP3, HS3ST2, HS6ST1, HSPA13,
HSPA5, HTRA1, HYLS1, HYOU1, IAH1, ICAM1, ID2, IDH1, IDH2, IDI1, IDS, IDUA, IFI16, IFI6, IFIH1, IFITM2, IFNAR2, IFNGR2, IFT122, IFT27, IFT57, IGF1R, IGSF10, IKBKE, IL10RA,
IL10RB, IL16, IL17RA, IL17RD, IL18, IL18R1, IL1RN, IL2RG, IL32, IL4R, IL6R, ILK, IMPA2, INAVA, INF2, INKA1, INKA2, INPP4A, INPP5B, INPP5D, INPP5F, INSIG1, INSIG2, INSM1, INSR,
IQCE, IQGAP1, IQGAP3, IRAG1, IRAG2, IRF2BP2, IRF5, IRF8, IRS2, ITGA4, ITGA5, ITGA6, ITGA7, ITGAM, ITGB1, ITM2B, ITM2C, ITPKB, ITPR1, ITSN1, ITSN2, IVD, JADE2, JAG1, JAK1,
JDP2, KANK1, KANK2, KANSL3, KAT6B, KAZALD1, KBTBD11, KCNAB2, KCNE1, KCNE3, KCNH8, KCNK6, KCNN2, KCNQ1, KCTD10, KDM2A, KDM4A, KHNYN, KIAA0930, KIF11, KIF13B, KIF21B, KIF3B, KIF3C, KIF5C,
KLF10, KLF13, KLF6, KLF7, KLHL24, KPNA1, KPNA3, KRABD4, KRCC1, KRT86, LACC1, LACTB, LAIR1, LAIR2, LAMB3, LAMC1, LAMP1, LAMP2, LAMP5, LAPTM5, LASP1, LATS2, LCP2, LDLR, LENG8,
LETM2, LGALS1, LGALS12, LGALS3, LGALS8, LGALS9, LGALS9C, LHX2, LILRA2, LILRB2, LIMK1, LINGO3, LITAF, LIX1L, LMAN2L, LMBR1, LMO1, LMO7, LPAR4, LPCAT1, LPCAT2, LPGAT1, LPIN1, LPXN, LRCH1,
LRCH4, LRMDA, LRP11, LRP3, LRP8, LRPAP1, LRRC52, LRRC8C, LRRC8D, LSP1, LTB4R, LUZP1, LYST, LYZ, M6PR, MAFB, MAGED1, MALT1, MAML1, MAMLD1, MAN2B1, MAN2B2, MAN2C1, MANBA, MANF,
MAP2K3, MAP3K12, MAP3K13, MAP3K2, MAP3K3, MAP3K6, MAP4K1, MAP4K4, MAPK14, MAPK7, MAPKAPK3, MARCKS, MARCO, MAU2, MAVS, MBNL3, MCEMP1, MCM6, MCTP1, MCTP2, MDFIC, MEF2A, MEF2D, MEGF9, MEIS1,
MELTF, MERTK, MESD, METAP1D, MEX3C, MFSD1, MFSD6, MGAT4A, MGAT5, MGLL, MGST1, MGST3, MICALL1, MIS18BP1, MLEC, MLLT6, MMP2, MMP28, MMP8, MMS19, MOB1A, MOB3A, MOGAT1, MOGAT2, MON1B,
MOSMO, MOSPD2, MPP7, MPRIP, MRC2, MROH1, MROH6, MS4A14, MS4A3, MS4A4A, MSL2, MSMO1, MSN, MSRA, MSRB3, MTAP, MTMR14, MTMR4, MTMR6, MUSK, MVK, MX2, MYADM, MYB, MYBPC3,
MYBPH, MYCBP2, MYD88, MYG1, MYH9, MYO10, MYO15B, MYO1F, MYO5A, MYO9A, MYO9B, MYOF, NAAA, NANP, NAV1, NAV2, NBEAL2, NBPF14, NBPF19, NBPF26, NBPF3, NBPF8, NCAPD2, NCAPG, NCBP3,
NCF4, NCKAP1L, NCOA5, NCSTN, NDE1, NDRG1, NDST1, NECTIN1, NEDD4, NEIL3, NEK3, NEK6, NEK7, NEK9, NEMP2, NEURL1B, NFATC2IP, NFKB1, NFKBID, NHERF1, NHLRC3, NHSL1, NIBAN1, NIN, NIPAL2,
NISCH, NKG7, NLGN2, NLRX1, NME8, NMI, NOD1, NOD2, NOG, NOMO3, NOTCH1, NOTCH2, NOTCH2NLC, NPC1, NPC2, NPDC1, NPEPL1, NPHS1, NPTN, NPTXR, NR3C1, NREP, NRROS, NSD2, NSF,
NSMAF, NT5C2, NUCB2, NUDT19, NUMB, NUP210, NWD1, NXF3, NXN, NXPE3, OAF, OAS3, OBI1, ODAD2, OGA, OGFRL1, OGG1, OLIG1, OPRK1, OPRL1, ORAI2, ORAI3, OS9, OSBPL5, OSCAR,
OSGEPL1, OSTF1, OXER1, P2RX1, P2RX4, P2RX5, P2RY13, P2RY8, P3H1, P3H4, P4HA1, PACS2, PALM2AKAP2, PAPLN, PAPSS1, PAQR6, PARP10, PARP4, PARP6, PARVG, PATL1, PAX5, PBRM1, PBXIP1, PCBP4,
PCCA, PCDHB11, PCDHGA5, PCID2, PCNX1, PCOLCE2, PCYOX1, PCYOX1L, PDCD4, PDE1B, PDE4B, PDE4D, PDE6D, PDE7A, PDE9A, PDIA6, PDK3, PDPK1, PDS5B, PECAM1, PELI2, PEPD, PFKFB3, PFKL, PGBD5,
PGM1, PHF11, PHGDH, PHKA2, PIAS1, PIAS3, PIF1, PIGT, PIGU, PIK3AP1, PIK3C2B, PIK3CG, PIK3R1, PIK3R3, PIK3R5, PIK3R6, PIKFYVE, PIMREG, PIP5K1A, PITPNC1, PKN1, PKNOX1, PLA2G6, PLAU, PLAUR,
PLCB2, PLCG2, PLD2, PLEK, PLEKHA2, PLEKHB2, PLEKHM3, PLEKHO2, PLIN3, PLOD3, PLP2, PLPBP, PLPP5, PLPP6, PLPPR2, PLTP, PLXNC1, PLXND1, PM20D2, PODXL, POFUT1, POGLUT1, POTEF, POU2F2, POU4F1,
PPARG, PPFIBP2, PPP1CB, PPP1R18, PPP1R21, PPP1R9B, PPP3CA, PPP3R1, PPP6R1, PPT1, PRAM1, PRDM13, PRDM8, PREX1, PRG2, PRKAG2, PRKAR1A, PRKCD, PRKCE, PRKCSH, PRKD2, PRL, PRMT2IP, PRNP, PRR15,
PRSS12, PSAT1, PSD4, PSEN1, PSIP1, PSME1, PSTPIP1, PTGER2, PTGES2, PTGS1, PTK2B, PTPN12, PTPN22, PTPN6, PTPN7, PTPN9, PTPRA, PTPRC, PTPRG, PTPRJ, PVR, PXK, PXYLP1, PYCARD, PYGB,
PYGL, PYHIN1, PYROXD2, QSOX1, QTGAL, RAB11FIP5, RAB14, RAB1A, RAB20, RAB27A, RAB27B, RAB29, RAB2A, RAB32, RAB37, RAB3C, RAB44, RABAC1, RABEP2, RAC2, RAD21, RAD9B, RALB, RALGAPA2, RALGDS,
RAP1GAP2, RAPGEF1, RASA3, RASD2, RASGRP2, RASSF1, RASSF2, RASSF3, RB1, RBBP9, RBCK1, RBM26, RBMS1, RBPJ, RCAN2, RCAN3, RCBTB1, RCBTB2, RCN1, RCOR1, RCOR3, RCSD1, RDH11, RECK, RECQL,
RELCH, RENBP, RETN, RETREG2, RFLNB, RFT1, RFX2, RFX5, RGS12, RGS18, RHBDF2, RHOA, RHOBTB2, RHOF, RHOQ, RIBC2, RILPL2, RIN1, RIOX2, RIPOR1, RNASE2, RNASE3, RNASE6, RNASEH2B, RNASET2,
RNF125, RNF130, RNF170, RNF19B, RNF216, RNF24, RNF38, RORB, RPGR, RPP25, RPS6KA1, RRAGC, RRBP1, RRM2, RSU1, RTN4R, RUFY1, RUSC2, RUSF1, RYBP, RYR2, S100A10, S100A11, S100A4, S100A6,
S100B, S100P, SAMD9, SARAF, SASH3, SC5D, SCAMP2, SCAMP5, SCARB2, SCCPDH, SCD, SCGB1D1, SCML1, SCN8A, SCO2, SCPEP1, SDK1, SEC14L2, SEC22B, SEC23A, SEC24D, SECISBP2L, SEL1L, SELPLG, SEMA4A,
SEMA4D, SEPTIN10, SEPTIN3, SEPTIN7, SERINC3, SERPINB1, SERPINB10, SERPINB2, SERPINB8, SESTD1, SETD7, SETDB2, SEZ6L2, SF3B1, SFMBT2, SFXN3, SGSM2, SH3BGRL, SH3BGRL3, SH3BP1, SH3BP2, SH3GLB1, SH3KBP1, SH3PXD2A, SH3RF1,
SH3RF3, SH3TC1, SH3YL1, SHC1, SHC3, SHKBP1, SHOC2, SHROOM2, SIGLEC10, SIGLEC12, SIGLEC14, SIGLEC5, SIGLEC6, SIGLEC7, SIN3A, SIPA1L3, SIRPA, SKAP2, SKIL, SLA2, SLAMF8, SLC12A9, SLC16A5, SLC16A9, SLC17A5,
SLC17A9, SLC1A4, SLC22A16, SLC23A1, SLC24A3, SLC25A12, SLC25A29, SLC25A35, SLC26A6, SLC26A9, SLC27A1, SLC2A11, SLC35A1, SLC36A4, SLC37A1, SLC38A10, SLC38A12, SLC39A11, SLC43A1, SLC44A1, SLC45A4, SLC4A7, SLC67A1, SLC6A4, SLC6A6,
SLC75A1, SLC7A8, SLC8B1, SLC9A8, SLC9D1, SLCO1B1, SLCO3A1, SLCO4A1, SLCO4C1, SLF2, SMAD3, SMARCA2, SMC3, SMC4, SMCR8, SMIM3, SMOX, SMPD1, SNRK, SNTB1, SNX1, SNX20, SOAT2, SOBP, SORBS3,
SORCS2, SORL1, SOX4, SP3, SPART, SPATA12, SPATA20, SPATC1, SPG21, SPI1, SPIDR, SPPL2A, SPPL2B, SPRING1, SPRY2, SPTAN1, SPTLC2, SQLE, SREBF2, SRGAP2, SRGN, SRPX, SRSF6, SSH1, SSH2,
SSR1, SSX7, ST3GAL1, ST3GAL3, ST3GAL4, ST6GALNAC3, ST7L, ST8SIA3, ST8SIA4, STAC3, STARD13, STARD4, STAT1, STAT2, STAT6, STIMATE, STING1, STK10, STK17B, STK24, STK35, STK38L, STK39, STK4, STOM,
STOX2, STT3B, STX10, STX3, STXBP1, SUCLA2, SUCNR1, SUGP2, SULT1A1, SUMF2, SUN2, SVIL, SWAP70, SYF2, SYK, SYNE3, SYNPO, SYT12, SYTL1, SZT2, TACC1, TAFA3, TAGAP, TAOK3, TARBP1,
TASL, TASOR, TAX1BP1, TAX1BP3, TBC1D1, TBC1D14, TBC1D20, TBC1D2B, TBC1D5, TBC1D8, TBC1D9B, TBXA2R, TBXAS1, TCFL5, TCTN3, TDRD3, TDRD9, TDRKH, TECPR2, TENT5A, TENT5C, TEP1, TESC, TFAP2E, TFDP1,
TFEC, TGFA, TGFBR1, TGFBR2, TGM5, TGOLN2, THEM6, THEMIS2, TIMP2, TIPE2, TK2, TLE3, TLE4, TLN2, TLNRD1, TM7SF3, TM9SF2, TM9SF3, TM9SF4, TMC8, TMCC2, TMED10, TMED3, TMEM121B, TMEM123,
TMEM127, TMEM131, TMEM132E, TMEM170B, TMEM185B, TMEM230, TMEM255B, TMEM65, TMEM71, TMEM72, TMEM97, TMF1, TMTC4, TMX4, TNFAIP2, TNFRSF10B, TNFRSF10D, TNFRSF1A, TNFSF10, TNFSF13, TNFSF13B, TNK2, TNRC18, TNS3, TOM1,
TOP2B, TOR1AIP1, TOX4, TP53I11, TP53INP2, TPCN1, TPM4, TPP2, TPRA1, TPT1, TPX2, TRAF3IP3, TRAK1, TRAM1, TRAPPC10, TRHDE, TRIB3, TRIM13, TRIM22, TRIM26, TRIM36, TRIM38, TRIM44, TRIM56, TRIM8,
TRIO, TRIOBP, TRIP11, TRPM2, TRPM7, TSC1, TSHZ1, TSHZ3, TSNARE1, TSPAN2, TSPAN3, TSPAN32, TSPAN5, TSPYL2, TTC13, TTC19, TTC21A, TTC7A, TTLL3, TTYH3, TUBA1A, TUBGCP3, TWF2, TXLNA, TXNDC15,
TXNRD3, TYROBP, UAP1L1, UBA1, UBA3, UBA7, UBAC2, UBASH3B, UBE2J1, UBE2L6, UBE2Q2, UBL3, UBQLN2, UBTD2, UBXN4, UGDH, UGP2, UHRF2, ULK1, ULK3, UNC5C, UNC79, UNC93B1, UNCX, UPF3A,
USP13, USP18, USP19, USP4, USP44, USP8, UTRN, UXS1, VASH1, VAT1, VAV1, VDR, VEGFA, VENTX, VEZF1, VGLL4, VIM, VIT, VLDLR, VPS13C, VPS16, VPS26C, VPS36, VPS4B, VPS9D1,
VSIG10, VSIR, WAS, WASHC5, WBP1L, WDFY1, WDFY2, WDFY4, WDR37, WDR82, WDR90, WIPF1, WIPI1, WNT6, WWC3, XBP1, XPNPEP1, XRN2, XYLT1, XYLT2, YPEL2, YWHAB, ZBED3, ZBTB16, ZBTB18,
ZC3H13, ZC3H3, ZC3H6, ZCCHC3, ZCWPW1, ZDHHC2, ZDHHC20, ZEB2, ZFAND3, ZFAND5, ZFP36L2, ZFP90, ZFP92, ZFYVE26, ZHX3, ZMIZ1, ZMYND12, ZNF148, ZNF18, ZNF224, ZNF25, ZNF302, ZNF319, ZNF337, ZNF33A,
ZNF395, ZNF438, ZNF469, ZNF536, ZNF592, ZNF597, ZNF703, ZNF710, ZNF747, ZNF75A, ZNF763, ZNF773, ZNF83, ZNF84, ZNG1B, ZRANB1, ZSWIM9, ZXDC, ZYX, ZZEF1

Down-regulated or lower (1144):
AARSD1, AATF, ABCB10, ABCB6, ABCB8, ABCF1, ABCF2, ABCF2-H2BK1, ABCF3, ABHD5, ABL1, ABO, ACCS, ACHE, ACTR3B, ADAMTS14, ADAMTS3, ADAMTSL4, ADAMTSL5, ADD2, ADGRB3, ADGRV1, ADIPOR1, ADSL, AFG3L2,
AGAP3, AGK, AGPAT1, AHDC1, AIFM2, AK4, AKR1B1, AKR1C1, AKR1E2, AKT1S1, ALDH1A2, ALDH1B1, ALDH2, ALDH5A1, ALG3, AMHR2, AMMECR1, ANAPC5, ANGPT1, ANKRD37, ANKRD9, ANKS6, ANP32B, ANTKMT, AP2A1,
AP2B1, APLNR, APOBEC3C, APOC1, AQP10, AQP3, ARHGAP24, ARHGAP6, ARHGEF12, ARHGEF16, ARID3A, ARL15, ARL4A, ARMCX6, ARPC5L, ARRDC3, ARRDC4, ARVCF, ASAH2B, ASIC4, ASNS, ASTN1, ATAD3A, ATAD3B, ATF6,
ATF7IP2, ATP7B, ATP8B2, ATXN3L, AURKAIP1, B4GALNT1, B4GALNT4, B4GALT2, BAG2, BAG3, BAHD1, BAIAP2, BAIAP2L1, BCAR1, BCAR3, BCL2L1, BCL6B, BEX2, BIRC5, BIVM, BLMH, BMP2K, BMS1, BOP1, BRD9,
BRF2, BRIX1, BTBD3, BTG2, BTG3, BTNL9, BYSL, C14orf93, C19orf81, C1GALT1C1L, C1QBP, C5orf63, CA2, CA8, CADM2, CAMSAP1, CANT1, CAPN1, CAPN15, CARD11, CASS4, CAVIN1, CAVIN2, CBFA2T3, CCDC120,
CCDC47, CCDC50, CCDC59, CCDC71L, CCDC74A, CCDC86, CCHCR1, CCND3, CCT2, CCT5, CD163L1, CD2AP, CD40, CD59, CDC25A, CDC27, CDC42BPA, CDC42EP1, CDC42SE2, CDC45, CDC6, CDKN1C, CDT1, CDYL, CELF1,
CENPT, CEP104, CEP170B, CFAP210, CFAP95, CFAP97, CFH, CHCHD3, CHEK1, CHML, CHMP1A, CHORDC1, CHPT1, CHST2, CISD1, CIZ1, CLCN3, CLDN7, CLIC2, CLPTM1L, CLUH, CMBL, CNKSR3, CNOT10, COASY,
COCH, COG4, COL18A1, COL25A1, COL6A5, COLGALT2, COMT, COQ4, CORO1C, CORO2A, CPEB1, CPED1, CPNE7, CR1L, CRKL, CROT, CRYBG2, CS, CSE1L, CSMD1, CSNK2A2, CSNK2B, CT45A10, CT45A8, CTAG2,
CTCFL, CTNNAL1, CTPS2, CTU1, CTU2, CTXN1, CXXC5, CYB5A, CYB5R1, CYREN, DBN1, DCAF16, DCAF4, DCAF4L2, DCTN2, DDB1, DDX19B, DDX54, DDX56, DES, DESI2, DFFA, DGCR2, DGCR6L, DGCR8,
DHDH, DHODH, DHRS11, DHRS13, DHRS2, DHX30, DHX37, DHX38, DIAPH1, DIPK1B, DIRAS1, DKC1, DLAT, DLC1, DMD, DMPK, DMTN, DMWD, DNAAF3, DNAH14, DNAJA1, DNAJB6, DNAJC2, DNAJC6, DNAJC9,
DNMT3B, DOHH, DOK7, DOLK, DOLPP1, DPH2, DPH7, DPM2, DR1, DUS1L, DUSP12, DUSP13A, DUSP21, DUSP9, DVL1, DYNC2I1, DYRK3, E2F7, EBNA1BP2, ECHDC3, ECI2, ECPAS, EDC4, EFTUD2, EGFL7,
EGFL8, EGLN3, EHBP1L1, EIF1, EIF1AD, EIF2B1, EIF2B2, EIF2B3, EIF3B, EIF3C, EIF3M, EIF4G1, ELAPOR2, ELL2, ELOA, ELP2, ELP6, EMC10, EMD, ENGASE, EPB41, EPB42, EPCAM, EPHB4, EPOR,
EPS8L1, ERAL1, ERMAP, ESPN, ESS2, ESYT1, ETF1, EXO1, EXOC3L4, EXOSC2, EXOSC6, EXT1, FAAP100, FAF1, FAM13A, FAM171A1, FAM184A, FAM20B, FAM241B, FAM3A, FAXDC2, FBH1, FBRSL1, FBXO45, FBXO9,
FBXW9, FCSK, FDXR, FECH, FGF13, FGF5, FGFR3, FGFR4, FHL2, FKBP9, FLOT2, FOXA2, FOXA3, FOXD3, FOXH1, FOXK2, FOXL2, FOXRED1, FRRS1, FSCN1, FTH1, FTSJ3, FUOM, FURIN, FUZ,
FXN, FXR1, FYN, FZD5, G0S2, GABARAPL1, GABRE, GABRG1, GABRQ, GADD45A, GAGE12J, GALNT11, GALNT12, GALP, GAREM2, GART, GATA2, GATA5, GATAD2A, GATC, GCAT, GCLM, GDA, GDF15, GEMIN5,
GET4, GFI1B, GINS3, GJD3, GMNN, GMPR, GMPS, GNA11, GNB1L, GNL1, GOLGA2, GOLGA8A, GOLT1A, GOT2, GPANK1, GPRIN1, GPS1, GRB7, GRHPR, GSE1, GSPT1, GSPT2, GTF2H2, GTF3C5, H2AC11,
H2AC4, H2AX, H2BC15, H2BC17, H2BC4, HAND2, HBB, HCCS, HDAC4, HDLBP, HEPACAM2, HES4, HIC2, HIRA, HJV, HMBS, HMGA1, HMGN3, HMX3, HNRNPAB, HNRNPD, HNRNPLL, HNRNPM, HOMER1, HOXB2,
HOXB7, HOXB8, HOXB9, HPGD, HRC, HS3ST3A1, HSD17B8, HSD3B7, HSP90AA1, HSP90AB1, HSPA1A, HSPA1B, HSPA4, HSPA4L, HSPB2, HSPH1, ICAM2, ICAM4, ICAM5, ID1, IGF1, IGF2BP2, IGSF3, IGSF9, IMMP2L,
ING5, INHA, INTS11, INTS13, IPO11, IPO4, IPO7, IPPK, IQCC, IQSEC1, IQSEC2, ISOC1, ISOC2, ISYNA1, ITM2A, JAG2, JUP, KATNB1, KCNC3, KCNJ8, KCTD3, KDELR2, KEL, KHDRBS3, KIAA0513,
KIF13A, KIF1C, KIF20B, KIFC3, KISS1R, KLF1, KLF11, KLF3, KLHDC10, KLK1, KMT5A, KMT5C, KNOP1, KPNB1, KRT18, KRT19, KRT8, KSR1, KYAT1, LAMA5, LAMB1, LAPTM4B, LARS2, LDHD, LEF1,
LEPROT, LETM1, LIN28B, LINGO1, LNX1, LOC102723407, LOC102724560, LONP1, LONRF2, LPAR5, LPIN3, LRCH2, LRP12, LRRC47, LRRC59, LRRC61, LRRC8B, LRWD1, LSM12, LSM2, LSR, LZTR1, MAGEA1, MAGEA12, MAGEA6,
MAGEA9B, MAGEB1, MAGEC1, MAGEC2, MAGEF1, MAK16, MAN1A1, MAP3K4, MAPDA, MAPK1, MAPK11, MAPK8IP1, MAPKAPK5, MAPRE2, MAPRE3, MARCHF6, MARCKSL1, MARVELD1, MATK, MCAM, MCAT, MCM10, MCM3AP, MCRS1, MCUR1,
MDH2, MECOM, MED24, MEF2C, MEIS2, MEPCE, METAP2, METTL13, METTL2B, METTL5, METTL9, MFN2, MICAL2, MIER2, MIMS2, MITF, MKS1, MLLT10, MMACHC, MNX1, MOB3B, MOCOS, MOCS1, MOGAT3, MOV10,
MRM1, MRM3, MRPL16, MRPL19, MRPL30, MRPL40, MRPL45, MRPS15, MRPS16, MRPS2, MRPS23, MRPS30, MRTO4, MTA2, MTERF2, MTMR2, MTMR9, MTNAP1, MTPN, MTREX, MTSS2, MYBBP1A, MYC, MYH10, MYLIP,
MYO16, MYO18B, MYRF, NAA10, NAA15, NAA25, NAF1, NAMPT, NANOS3, NAP1L5, NASP, NAT10, NBAS, NBPF4, NBPF6, NCAM2, NCAPG, NCKAP1, NCOA3, NDN, NDUFA10, NDUFAF4, NEDD4L, NEFH, NELFA,
NELFB, NES, NEURL4, NFE2, NFIA, NHERF2, NHSL3, NIPA1, NKRF, NLE1, NLRP1, NLRP2, NMD3, NME3, NMT1, NOB1, NOC2L, NOC4L, NOL11, NOL6, NOL8, NOLC1, NOP14, NOSTRIN, NQO2,
NR2F2, NR2F6, NSMF, NSUN2, NT5C3B, NUDC, NUDT12, NUP153, NUP205, OAT, OBSL1, OR4F17, OR51B2, OR51B4, OR51I1, OR52D1, OSBP2, OSBPL3, OSR2, OTUD7B, OXSM, P2RY1, PA2G4, PABPC1L, PABPC4,
PACSIN1, PAEP, PAGE5, PAICS, PALM3, PAM16, PANK4, PAQR7, PARD3, PAX9, PCBP2, PCCB, PCDH1, PCDHB16, PCDHGA3, PCGF5, PCSK1N, PCSK6, PCSK9, PDCD2, PDE3B, PDE4DIP, PDLIM1, PDLIM4, PDLIM5,
PELO, PEMT, PFKM, PGAM5, PGAP4, PGM3, PHF13, PHF19, PHLDB1, PICALM, PIEZO1, PIGS, PIK3R4, PIM2, PISD, PITHD1, PITX1, PKIB, PKLR, PKMYT1, PKN3, PKP3, PKP4, PLA2G12A, PLAAT1,
PLCD1, PLEKHA5, PLEKHH3, PMPCB, POLDIP2, POLE3, POLG2, POLR1E, POLR2D, POLR3A, POLR3E, POLRMT, POPDC3, POTEM, PPA1, PPAN-P2RY11, PPIL1, PPIL2, PPM1F, PPM1G, PPME1, PPOX, PPP1R16B, PPP1R26, PPP2CA,
PPP4R1, PRDX2, PRICKLE1, PRIM1, PRKAB1, PRKAR1B, PRKAR2B, PRKD3, PRPF38B, PRSS16, PRSS21, PRTFDC1, PSMD1, PSMD11, PSMD12, PSMD2, PSMD3, PSMD5, PSME3, PSMG4, PSTPIP2, PTCD1, PTDSS2, PTGES2, PTGES3,
PTGFRN, PTH2R, PTK7, PTP4A3, PTPRH, PTRH2, PUS7, PUSL1, PWP2, PYCR2, RAB3IL1, RAD50, RAI14, RANBP9, RARS1, RBM28, RBM41, RBMXL1, RBPMS2, RCC1L, RCL1, RDH13, RECQL4, REDIC1, REPIN1,
REPS1, REXO2, RFESD, RFNG, RGPD2, RHBDF1, RHCE, RHOXF2, RINT1, RIPOR3, RNF138, RNF157, RNF182, RNF217, RNPS1, RORA, RPL7L1, RPS6KC1, RPUSD1, RPUSD2, RRP15, RRP1B, RSL1D1, RTCB, RTL10,
RUVBL1, RUVBL2, SAAL1, SACK1A, SACK1G, SAGE1, SALL2, SAMSN1, SAPCD2, SART1, SART3, SCG3, SCRIB, SDC3, SDCBP, SDF2L1, SDHA, SEC14L1, SEH1L, SELENOW, SENP2, SENP5, SEPTIN11, SEPTIN5, SEPTIN8,
SEPTIN9, SERF1A, SERPINF1, SERPINH1, SET, SETD6, SF3B3, SGMS1, SGPP1, SGSH, SGTA, SH2D1A, SH2D3A, SH3BGRL, SH3BGRL2, SH3GLB2, SHB, SHROOM1, SHTN1, SIRAL2, SIX4, SLC10A4, SLC12A7, SLC18B1, SLC22A23,
SLC25A10, SLC25A15, SLC25A17, SLC25A21, SLC25A22, SLC25A25, SLC25A39, SLC25A4, SLC27A2, SLC27A6, SLC29A2, SLC2A1, SLC30A9, SLC35F2, SLC39A4, SLC40A1, SLC4A2, SLC5A6, SLC6A19, SLC6A8, SLC7A8, SLCO1A2, SLIT2, SMAGP, SMAP2,
SMARCA1, SMIM13, SMOC2, SMYD5, SNAP29, SNAPC4, SNCG, SNTA1, SNX19, SNX9, SOCS2, SOD3, SOHLH1, SORCS1, SORT1, SOX5, SOX6, SP8, SPATC1L, SPC24, SPECC1, SPHK1, SPMAP2L, SPRED1, SPRR2F,
SPTA1, SPTB, SRD5A1, SREBF1, SRPK1, SRRD, SRRT, SRSF8, SSU72, SSX2, SSX2B, ST13, ST3GAL2, ST6GALNAC1, ST6GALNAC4, ST8SIA6, STAM, STAT5A, STAT5B, STAU1, STC2, STEAP1B, STK25, STK40, STMN3,
STRBP, STUB1, STX2, SUOX, SUPV3L1, SURF2, SURF6, SUSD1, SUSD3, SYAP1, SYBU, SYCP2L, SYNGR2, SYT5, TAC4, TACR1, TAL1, TANGO2, TANK, TAS2R3, TBC1D3I, TBL1X, TBL2, TBL3, TBPL1,
TBX18, TC2N, TCAF1, TCEAL1, TCEAL9, TCF15, TCOF1, TEAD4, TENT4A, TENT5B, TEX10, TFAM, TFDP2, TFPI, TFR2, TGM2, THAP12, THAP7, THEM4, THOC5, THRB, THUMPD1, TJP1, TK1, TLCD4,
TMBIM1, TMC6, TMEM150A, TMEM161A, TMEM203, TMEM247, TMEM41A, TMEM63B, TMEM9, TMOD1, TMPRSS11F, TMPRSS4, TMUB1, TMX2, TNFRSF10A, TNFRSF8, TNNI3, TNNT1, TNPO3, TNS1, TNXB, TOB1, TOMM40, TONSL, TOP3B,
TP53TG3F, TPGS2, TPST2, TPTE, TRAF4, TRAF7, TRAP1, TRAPPC4, TRDN, TRIM47, TRIM58, TRIM63, TRIP10, TRIP13, TRIP6, TRIT1, TRMT2A, TRPA1, TRPS1, TRPT1, TRUB2, TSLIG3B, TSPAN13, TSPAN17, TSR1,
TTC27, TTC7B, TTLL12, TUBA3C, TUBA3E, TUBAL3, TUBB, TUBB2A, TUBB6, TUT1, TWNK, UAP1, UBAC1, UBE2E3, UBE2J2, UBE2L3, UBE2O, UBL4A, UBQLN4, UBR1, UBXN8, UFD1, UGCG, USP14, USP15,
USP20, USP32, USP36, USP38, USP45, USP6NL, UTP18, UTP20, VARS1, VASN, VDAC1, VDAC2, VEGFB, VOPP1, VPS33A, VPS37B, VPS4A, VPS51, VWDE, WASL, WDR35, WDR74, WNT5B, WT1, XPO5,
XRCC2, XRRA1, YDJC, YOD1, YWHAH, ZAR1, ZBTB10, ZC3HC1, ZC4H2, ZFP36L1, ZFPM1, ZFTA, ZIC5, ZNF215, ZNF239, ZNF276, ZNF280B, ZNF282, ZNF30, ZNF311, ZNF320, ZNF35, ZNF385A, ZNF404, ZNF426,
ZNF485, ZNF496, ZNF512B, ZNF572, ZNF581, ZNF586, ZNF594, ZNF598, ZNF600, ZNF622, ZNF639, ZNF711, ZNF74, ZNF746, ZNF777, ZNF778, ZNF823, ZNHIT2, ZW10

Gene list: GSE201309 1 V 6 MATRINE HUMAN
Study: GSE201309
